Organism: Homo sapiens
Source: Enrichr library RNAseq Automatic GEO Signatures Human
Set type: genes differentially expressed between conditions of a GEO RNA-seq study

Up-regulated or higher (250):
ACSL4, ADAM22, ADD3, ADGRB2, ADGRV1, ALDH1B1, ALS2, AMPD2, ANKS6, AP1S2, APBB2, ARC, ARHGEF10L, ARHGEF40, ARL5B, ARMCX2, ARMCX4, ATXN7L3B, AUTS2, AXIN2, AXL, B3GAT1, B4GALNT4, BCAT2, BPTF,
C6orf120, CAVIN1, CBX5, CCNYL1, CD24, CDIP1, CDK14, CDK6, CDS2, CELF2, CEMIP2, CEP170, CERS6, CHML, CLU, CMAS, COL18A1, COL4A1, COTL1, CRISPLD1, CSRP2, CSTF2T, CTDSPL, CUX1, DBN1,
DCLK1, DDX17, DENND11, DEPDC1B, DIXDC1, DMTF1, DNAJB5, DNMT1, DPYSL2, DPYSL3, EID1, EIF2AK2, EIF4G3, EML4, ENAH, ENO1, EPHA2, ERBB2, ERGIC1, FAM131B, FAM13A, FAM171B, FARP1, FBXL7, FHL1,
FKBP10, FKBP8, FLOT1, FSD1, FSTL1, GALNT1, GALNT17, GALNT2, GAPDH, GCA, GJC1, GLI2, GOLIM4, GPC3, GPC6, GPR143, GPRASP2, GSPT2, GSR, GYG2, HAUS6, HIF1A, HLA-A, HTRA1, IDS,
IGF1R, IGF2BP1, IGF2R, ING1, IRS1, IRS2, ITGA7, IVNS1ABP, JPH4, KANK1, KHDRBS1, KIF2A, KIF3C, KMT2A, LDB2, LIMK1, LITAF, LPP, LRRN1, MACIR, MAP4K4, MAPRE2, MBOAT7, MBTD1, MCC,
MFAP2, MID1, MIR1915HG, MMP16, MOAP1, MPZL1, MTA1, MYL6B, MYL9, MYO10, NAP1L2, NAP1L3, NBDY, NECTIN1, NELL2, NME4, NOTCH3, NOVA2, NUAK1, NUP210, OAZ2, OBSL1, OLFML3, P2RY1, PAIP2,
PAM, PAQR8, PARP14, PARP8, PATZ1, PCDH18, PCYT1B, PDK1, PFKFB3, PGAP4, PGM1, PIM1, PIMREG, PKD2, PLD3, PLEKHA5, PLEKHO1, PLPP3, PLXNB1, PODXL, PPP1R12A, PRDM5, PREX2, PRKCB, PRKD3,
PRR12, PSIP1, PTOV1, PTPRK, PTPRZ1, RAP2A, RAVER2, RBM15B, RCOR2, RERE, RIC8B, ROBO1, RPRD1A, RTN3, SALL4, SBK1, SDC2, SEMA6B, SERPINE2, SGSM2, SIK3, SLC22A17, SLC22A23, SMARCA1, SORL1,
SOX12, SOX2, SPRED1, SPRED2, SPRY2, SSBP3, STAT3, STK26, STK39, SV2A, SVIL, SYDE1, SYNGAP1, SYT11, TAPBP, TCF3, TCF4, TCF7L1, TENM3, TLNRD1, TMSB4X, TNFRSF10B, TNFRSF10D, TOP2B, TP53,
TP53I11, TPGS2, TPM2, TRIM24, TSPAN17, TUBA1A, TUBB, TUBB2A, TUBB2B, UBE2E3, UBE2L6, USP9X, UST, UTRN, WDFY2, WWC3, XPNPEP1, XPR1, YAP1, YWHAG, ZCCHC3, ZIC3, ZNF462, ZNF609, ZNF711

Down-regulated or lower (250):
EXOC3L1, CANX, ACO2, POLR3C, RP13-492C18.2, DOCK11, CD68, HUWE1, AL136097.1, SNX8, RLIM, FAM151A, OOEP, AC096949.1, SPZ1, AKR1A1, EFHD1, NRBP2, PPTC7, ZNF728, SLC23A2, ZNF28, NRN1, U47924.6, DNMT3L,
PORCN, CFLAR, PTPN2, ILRUN, FRG1CP, SMPDL3A, FGF4, FAM50A, DOCK6, ACOX1, NSDHL, SLC5A5, ZNF880, TGS1, MCTS1, ATF5, ZNF335, FOXR2, MAEL, FRG1FP, MMP14, PEG3, REEP1, GPRC5A, IKBKG,
ZNF432, GPX2, CCDC150P1, MUC4, PITPNM2, KIF9, USP6, HORMAD1, TACC1, MIIP, WDR5, ZNF528, SARS1, ZNF542P, LIMK2, AMDHD1, PDHA1, WRAP73, PARVB, ALDH2, GSTA3, VN1R87P, DDX43, ZNF736, CPEB3,
CREBL2, SHPK, SUSD2, UBR1, PRUNE2, CDHR1, NLRP7, DCAF4L2, AP1S1, KHDC3L, KLF9, BRWD3, ZNF257, ZZEF1, SH3TC1, KLHL18, RPS4X, IDH3G, MPHOSPH8, SLC60A2, RP11-807H22.6, RP11-366M4.14, AC010677.5, SLC7A7, ZNF492,
NDUFAB1, RELL1, CCDC144CP, SOCS4, ZNF875, TGFBR3, KLF17, CD70, AQP3, FBXO36, GHITM, ZNF808, ZNF518A, NCEH1, TXNRD1, CCND3, ALPG, NUPR1, SLC37A3, RRAGC, GTSF1, NEURL1, IL32, RRAD, CD7,
RAB11FIP1, PLXND1, INPP5D, TMBIM1, NFKB2, MTOR, YIF1B, PVR, TMEM154, PHKA1, NLRP2, MYO5A, WNT9A, RPL26, HCCS, FUCA1, ATG9B, A4GALT, NFKBIA, NDUFV1, ZNF98, STOM, UGCG, ZNF729, RAMAC,
DSTNP2, RENBP, MDM2, BRDT, TPTE2P6, PLEKHB2, LVRN, DACT2, TRIM26, ALPP, ALKBH7, PLSCR4, RREB1, ASH2L, RNF187, NSMAF, BARD1, SBDS, SEC63, ZNF600, RP11-241F15.1, VAV2, FRG1BP, ZNF137P, ABCB8,
RNASE10, HYAL4, SLC27A4, CCDC144BP, RPL39, OLAH, ZNF696, HYCC2, COA7, TBCD, MBD3, GGT5, ZNF695, CIAO2B, C15orf40, HSPA5, CBFA2T2, SLC25A16, UQCRC2, SYCP3, HES2, ZNF578, NUDT4, CHP1, OLR1,
SNX3, SEC23B, PSEN2, ZNF727, APOC1, SLC8B1, RMND1, ACSS2, RCBTB1, GDF15, USP32P2, EBP, CNR2, ITGAM, MRPS23, SMARCA2, AGL, SNX18P26, EFHD2, RBM3, ZNF676, CSF2RA, NECTIN4, NDUFS7, WDHD1,
AC109486.1, CRIP1, NDUFA1, RPL36A, LIPH, DPPA5, ZYG11A, NCBP2, EIF3K, ABCA1, HYOU1, ZNF723, PTPRU, RPS6KA4, XIAP, DSP, UBE2Q2, FCGBP, PRKAR2A, KHDC1L, AARS2, MGLL, FNIP2, METTL21A, AC004813.1

Gene set: Ampk Naïve Pluripotency Hs GSE92725 3
Study: GSE92725
